Set: GLUD2
Species: Homo sapiens
Database: Harmonizome dataset LINCS L1000 CMAP CRISPR Knockout Consensus Signatures
Description: glutamate dehydrogenase 2. The protein encoded by this gene is localized to the mitochondrion and acts as a homohexamer to recycle glutamate during neurotransmission. The encoded enzyme catalyzes the reversible oxidative deamination of glutamate to alpha-ketoglutarate. This gene is intronless.[provided by RefSeq, Jan 2010] (NCBI Entrez Gene Database, 2747)
Link: https://ncbi.nlm.nih.gov/gene/2747
Set type: gene perturbation
Association: gene-gene associations by differential expression of gene A following perturbation of gene B
Measurement: gene expression by L1000 assay

Increased expression (249):
IKBKE, PLK2, HMGCS1, HSPA1A, PEG10, KRT14, DLK1, CRABP2, TM4SF1, MAGEA3, KRT15, FN1, TMEM45A, DNAJA3, STC2, C1S, DIPK1A, KRT5, LGALS3BP, SNAI2, SERPINB5, PHLDA1, SERPINE2, SGCE, TIMP1,
DYNLL1, CNN3, PDGFD, BEX3, AQP3, TLCD3A, TTN, TAC1, CRABP1, H2BC12, FABP4, POSTN, CHI3L1, GSTA1, CHAC1, PTN, PKIA, SOX11, TAGLN, NETO2, KRT23, XPNPEP1, ARMCX3, KLHL41, FSTL1,
SLC75A1, ADI1, S100A11, RTN2, DCHS1, KRT17, JCHAIN, PXDN, S100A2, MB, SERPINB2, MXRA7, ECM1, SPRY2, INPP4B, SLC12A2, ENO3, CHP1, CA12, LUM, RGS13, QSOX1, GAREM1, KLF2, TNNI2,
SRD5A1, PLEKHM1, TRIM16, SGK1, MGAT2, SQLE, SGCB, LRRC17, SLPI, LOXL2, RHOBTB3, MOK, NDE1, NES, IGHMBP2, FXYD5, NOTCH2NLA, SUPV3L1, TMEM14A, REEP1, TOMM34, RYR1, TNNI1, BAMBI, PENK,
SPRY1, ARMCX6, NRIP3, NUPR1, SRPX, SMURF2, MAP3K7CL, SLIT2, C3, SYNM, DKK1, TOX, DOCK9, PCNA, RBPMS, ARID4A, PPIB, MYL1, PLAT, TSPO, MMP2, CYB5A, MAGEA12, CAVIN3, OLFML2A,
MYL11, ZNF160, TYRP1, RND3, COL3A1, COL6A3, APOBEC3B, RAPGEF5, EFNB2, GOLGA8A, GUSBP3, MSMO1, P3H2, PTGS2, MYH3, FUT8, TIMM22, FZD2, ZNF91, FKBP11, AMIGO2, GGH, LDOC1, SCGB2A2, ATP8B1,
CTSA, ELF5, CILP, SORBS2, PLEKHA5, MOSPD1, SOX10, PDGFRA, ATG101, MT1X, IGFBP2, TNIK, XIC, MFAP2, CKM, PXDC1, MRPS30, GNA11, SLC2A6, PPP1R3C, MYBPC2, ACTA1, GCH1, MN1, ABLIM1,
RAB8A, CALR, C1R, SFN, KRAS, KCNJ2, DSG3, PPIE, CXCL12, NIBAN1, CRCT1, ROPN1B, TMEM255A, RRAS2, PDZD2, SV2C, FAM13B, LIMCH1, JAM3, APOB, TSPOAP1, FST, XCL1, BET1, CD63,
GADD45A, POLG2, RRAGD, TRIB3, CD320, TMEM87A, CCNA2, MEIS2, OSBPL1A, VEGFC, CALML3, LSM5, RFTN1, TNNC2, ABAT, NME6, MYH8, ZFHX4, LYPD1, CSRP2, ALDH1A3, MYOF, RGS4, PRR16, LY6D,
BST2, CFB, IMPA1, TMEM204, SMPX, ITGB1BP1, HSPB8, PDIA3, IL7R, WT1, HMGN3, ZNF721, APOLD1, TPST1, SEMA5A, SPRR2B, DIP2A, NAV3, S100A4, BIK, ARHGEF40, GBP1, RUFY3, LY96

Decreased expression (249):
AKR1C3, RPS4Y1, SELENOP, CASP10, FZD5, IVNS1ABP, ADAM28, AOC1, LEFTY1, RNASET2, EIF1AY, NEBL, TADA2A, RNASE6, DHDDS, BLTP2, DHRS9, BLNK, RB1, SORD, GLUL, KDM5D, CAMK2N1, SELL, F13A1,
SNAP25, MS4A6A, PIP5K1B, ALDH5A1, CHKB, MMP12, COL18A1, NME4, NFKBIE, EPCAM, AQP1, CHGB, IRF8, CPVL, ASRGL1, SLC15A2, DEFB1, SATB2, MPP1, RASA4, UCP2, TFF1, SPON1, OLFM1, GALNT12,
ZBED1, LY86, PRKCB, DAPK1, RHOA, DDR2, HNMT, CLEC4A, CES1, CS, ENPP2, APLP2, TMPRSS4, TMC5, IFI44L, CA2, ENO2, MYRF, FGR, MAP7, LAMP3, CPD, INSM1, SDC2, TSPAN1,
MNDA, PAK1, KDM7A, TTC3, GSE1, IGFBP5, SERPINA1, CYBA, ZNF589, C14orf132, SHTN1, TOX3, CADPS2, PCSK1, AGR2, NEFH, PCDH9, PAGE4, HOXB6, RAB25, TM7SF2, SRC, PER2, CD99, ZBTB18,
CEP68, RPS6KA1, TERF2, ITPK1, TXNIP, DDX3Y, NCF2, AFF1, RMND5A, HUWE1, G0S2, ESRP1, ZFP36L2, STMN2, AP2A2, SON, MAFB, FCGR2A, MCOLN1, TMEM176B, CEBPA, TNFRSF1B, INSR, CXCL3, HLA-DMB,
RUBCNL, WFDC1, TSPAN8, SORL1, ST18, HSD11B2, GDI2, BLMH, TJP2, CUX2, SERPINA5, MFNG, HGD, CA4, HOXB7, TLK1, MLXIP, MS4A4A, SYBU, SLC25A6, VSNL1, ATP5F1B, CD86, CSGALNACT1, FUT9,
DNAJC6, IGSF6, CORO1C, CD14, NPTXR, CCL14, ALDH2, DHRS3, FBXW7, PEBP1, ARHGEF12, EMX2, PLN, DNTT, CAV1, RAMP1, KMT2A, WLS, NR5A1, PSMD3, HNRNPA3, WNT5A, C1orf115, PTCH1, ACACA,
AIF1, SERINC5, PLCL2, MAP2K6, TMPRSS2, BCLAF1, FAXDC2, SV2B, REG3A, HSPA8, TUBB2A, CDC42EP4, CCNB1, PSIP1, TCIM, TFDP2, MAST3, AHCYL1, FASN, IRS2, CEACAM5, CCR7, CYP26B1, DKFZP586I1420, C5AR1,
SLC39A8, HBB, SEPHS1, GNAQ, PPP3CA, EPHB2, RAB40B, CNOT8, BHLHE41, HCK, FLOT2, FCER1A, IMPA2, FCN1, AHI1, CEP15, TCAF1, ITPR1, CETN2, SLC1A1, GLDC, JAK1, SUCLA2, LGALS9, FERMT2,
ZC3H13, IFI44, DDHD2, EIF2AK2, FKBP5, MX2, CD93, LMO3, CLDN10, GREB1, LY75, CLDN8, SIDT1, AZIN1, PAX6, SERPINF1, ITSN1, SRRM1, RNASE1, NCOR2, PALLD, GCNT3, SEMA4G, NQO1
